Set: Lomustine-4.2 mg/kg in Corn Oil-Rat-Spleen-1d
Species: Rattus norvegicus
Database: Enrichr library DrugMatrix
Set type: genes differentially expressed in rat or human cells and tissues after a compound
Resource: https://ntp.niehs.nih.gov/drugmatrix/

Up-regulated or higher (302):
Hspe1, Hbs1l, Cln6, Mob2, Maf, Pabir1, Ldha, Urod, Pole4, Plbd2, Etf1, Pttg1ip, Tcp1, Eln, Lat, Ndufb5, Slpi, Prcp, Gsta2, Mthfd1l, Usp7, Timm23, RGD1563521, Kcna2, Hmgb2,
Sars1, Vps51, Tgfbr1, Cnppd1, H1f0, Tubb4b, Dctpp1, Ibsp, Etnk1, Slc7a12, Ankmy2, Cyb5r4, Ube2z, Pan3, Mkrn1, Cdk1, Serpina3m, Ptpro, Sp110, Lrba, Coa5, Rnf114, Hal, Ccna2, Usp18,
Kmt5a, Pip5k1c, Ubl3, Adam15, Fos, Tubb5, Fam98a, Dusp3, St3gal6, Nup88, Pcolce, Psmd2, Bzw1, Psmb7, B3GNT1, Tpt1, Serp1, Tmem176a, Abhd8, Lage3, Katnbl1, Mogs, Snx5, Cnp, Psme1,
Prc1, Jkamp, Dram2, Ppp1cb, Ap2m1, Mrpl9, Rps20, Dohh, Mpst, Atp1a3, Fads1, Marcks, Lsp1, Bzw2, Rpl12, Arf5, Rack1, Ctsf, Arl2bp, Mknk1, Ltb4r, Ttyh3, Cd36, Ckap5, Gpsm3,
Slc6a18, Clec4a3, Txnip, Pnrc2, Iqgap3, Prkar2a, Or7a38e, Ypel4, Cdc42, Osbpl9, Yipf5, Kmt2c, Rnf10, Fech, Stap1, Gapvd1, Ndufb8, Gstt3, Foxn3, Glul, Uba2, Spon2, Diaph1, Leng9, Stt3b,
P4hb, Usp5, Phospho1, Pfdn5, C1qbp, RGD1561181, Gda, Tns1, Tmcc2, S100a4, Prf1, Lypla2, Cox14, Gpx3, Inpp5b, Tmem256, Eif2s3, Babam2, Triobp, Pop7, Tmem50a, Trnt1, Klf6, Mtarc2, Eef1e1,
Psma6, Fundc1, Mrpl17, Zmiz2, Lig1, Serpini2, Ppp1r18, Mbd3, Bmal1, Ube2b, Hfe, Minpp1, Ms4a7, Ppa1, Rmnd5a, Tatdn2, Akr1b1, Nek7, Ndel1, Cisd1, Pik3cd, Incenp, Itpa, Bri3, Psmd11,
Hip1r, Tmpo, C1qc, C9h2orf69, Sparc, Pgm2l1, Txn1, Lgals3bp, Cmpk1, Atosb, Actl6a, Cd63, Pgam1, Acyp1, Calm3, Itm2c, Ypel3, LOC100125365, Ybx3, Ndufb11, Rpp14, Mrps5, Laptm4b, Cyp2c22, Tsen34,
Dhrs11, Egln1, Rassf5, Il2rb, Smco4, Alad, Acaa2, Psmd3, Sec11a, Anp32e, Ppp3ca, Dennd5a, Sumo3, Thpol1, Flna, Prdx2, Fcna, Smad5, Zranb3, Sar1b, Ddi2, Wipf1, Rhog, Gstp1, Atp1b1,
Gpha2, Tob2, Fbxo7, Tyrobp, Ctbp1, Nap1l4, Stradb, Hprt1, Tprg1l, Clns1a, Mat2b, Rai14, Rhoc, Ghdc, Ntaq1, Adprs, Aif1, Cnpy3, Polr1h, Gss, Ucp2, Cbfb, Slc7a7, Slc40a1, Stmp1,
Ppp2r1b, Plcg1, Spcs3, Osbp, Atp6ap2, Trim28, Dpm2, Mrpl28, Vamp2, Dhrs1, Ptcd3, Pfdn1, Rps10, Sub1, B3gnt7, Nup210, Med25, Tmem14c, Nedd4, Yrdc, Wbp2, Xpo7, Exoc3l4, Tmed7, Selenof,
Ggh, Myadm, Eif5, Pola2, Cdkn2c, Pnp, Marchf6, Nploc4, Sf3b2, Trappc1, Echdc2, Ndufa5, Deaf1, Snx3, Pnrc1, Rrp7a, Kel, Bpgm, Alas2, Shisa5, Mybl2, Mtus1, Ccl6, Ccng1, Rfx1,
S100a16, Rtl8a

Down-regulated or lower (298):
Acsl4, Acta2, Adgre5, Adi1, Adora3, Akap17a, Amfr, Anapc11, Anxa1, Arhgap4, Arhgdib, Arpc1b, Asic3, Asxl1, Atp5f1a, Atp5f1c, Atp5f1d, Atp5mc1, Atp5mf, Baat, Bach1, Banf1, Bcap31, Bcas2, Bcl7c,
Blk, Bst1, C1qa, Ca2, Calm2, Capn15, Cavin1, Cblb, Cd37, Cd48, Cd74, Cert1, Cfl1, Chchd3, Chst10, Ciao2a, Cic, Clcn1, Clic5, Clta, Cmtm7, Cndp1, Cnn2, Cnot8, Cnot9,
Copb2, Cotl1, Cox7a2l, Cox7b, Crmp1, Csrp1, Ctnnbl1, Ctsh, Ctsz, Cxcl12, Cxhxorf38, Cyb561a3, Cycs, Dapk1, Dazap1, Ddx21, Ddx24, Dek, Dnase1l3, Dstn, Dusp2, Dynll1, Eef1b2, Eef1g, Eif2s2,
Eif3a, Eif3g, Eif3h, Eif4a1, Eif4e2, Eif5b-ps1, Ewsr1, Faap24, Fabp4, Fam120a, Fbl, Fcmr, Fmnl1, Foxa3, Fth1, Glod5, Gmfg, Gnb1, Gpnmb, H2az2, Hand1, Hectd1, Hipk1, Hmbs, Hmga2,
Hmgb1, Hnrnpf, Hp1bp3, Hrg, Hrk, Hsbp1, Hspa5, Hspa8, Hypk, Iah1, Id2, Ifngr1, Il18, Il2rg, Impact, Inhbe, Ints14, Irf7, Jchain, Jmjd1c, Kdelr1, Khk, Lamtor2, Lcp1, Lgals3,
Limd2, Llph-ps1, LOC100910973, LOC120101643, LOC366772, LOC498277, LOC641523, LOC685020, LOC685548, Lrg1, Lsm14a, Lsm5, Lyz2, Mag, Mapre1, Med1, Memo1, Mgat3, Mgp, Mif, Mki67, Mmp14, Mmp2, Morc3, Mrpl41,
Mrpl53, Mrps28, Mrps35, Msrb1, Mthfd2, Mtrf1l, Mxd4, Myh9, Myo9b, Naaa, Nap1l1, Nfe2, Nfe2l2, Nisch, Nlgn2, Nme2, Nop10, Nop53, Npm1, Nptn, Nptxr, Npy, Nsa2, Ogt, Os9,
Paf1, Papss1, Park7, Pcbp1, Pck2, Pcsk7, Pcyt1a, Pdcd6, Pecr, Pgap6, Pgk1, Pilrb2l2, Plac8, Popdc2, Ppp1ca, Ppp4r3a, Prex1, Prpf38b, Prph, Prr13, Psenen, Psma2, Psma4, Psma5, Psmb3,
Psmb4, Ptpn18, Ptprc, Pts, Pycard, Qki, Rab24, Rab28, Rab5if, Raly, Ran, Rbis, Rbm10, Rbm3, Rbm39, Rilpl2, Rnasel, Rnaset2, Rpl10a, Rpl13a, Rpl23, Rpl29, Rpl32, Rpl35a, Rpl39,
Rpl6, Rps11, Rps15, Rps17, Rps19, Rps3a, Rps5, Rps6, Rps7-ps20, Rps8, Rpsa, Rrp1, RT1-DMb, S100b, Scn4a, Sdhb, Sdhd, Septin2, Sh2d3c, Sh3bgrl3, Shmt2, Slc25a3, Slu7, Smap2, Smim14,
Smim7, Smpdl3a, Snrpel1, Snw1, Snx2, Son, Spop, Srgn, Srsf11, Ss18, Ssr3, Stmn1, Sult2a2, Synj1, Syvn1, Tacc3, Tacr1, Tagln, Tardbp, Tbca, Tbce, Tcf7, Tln2, Tmed2, Tmem248,
Tnf, Tomm20, Tpm4, Trim5, Trpm7, Tsc22d1, Tsc22d4, Unc93b1, Uqcrh, Usf2, Usp2, Vcam1, Vdac2, Vim, Vrk3, Wdr1, Ybx1, Ywhah, Zc3h15-ps3, Zcchc7, Zfp36l1, Zfp638, Zfx
